LJP006 HS578T 3H-alvocidib-3.33
Homo sapiens, Enrichr library LINCS L1000 Chem Pert

Set type: genes differentially expressed after treatment with a drug or compound
Resource: https://clue.io/

Up-regulated or higher (76):
PAN2 BCHE CFH CD9 GAS6 TCAP CREG1 ALCAM ACOT7 TNNT1 C1QTNF3 CSTA SCNN1A CDC42BPA HSD17B4 CERS6 NMU HDGFL3 ZSCAN18 FBN2 CHGB INPP4B SERPINE2 GOLM1 PHYH
TM7SF2 SCD SEMA3A G0S2 GNG10 RAB38 ASAH1 MYO1B MAOA PFKM PAPSS1 KRT4 CAPN1 LRRC15 CAV2 PKIA ROBO1 GULP1 IL1B HGF RPL39L IFITM3 CCND2 DSE ADGRF5
PODXL KRT8 TMEM45A ME1 CILP SLC39A8 ADK TNS3 SPINT2 TNNC1 SLC1A4 TTN COQ8A BBLN LTBP3 POSTN TOM1L1 COL3A1 EFEMP1 PTPN13 OSBPL9 TUSC3 PCSK6 NOL3 ALDH2
MDFIC

Down-regulated or lower (148):
CITED2 IER5 IL32 CDC42EP4 HOXA10 EDN1 EIF5 MAD2L1BP MYC GEM ISG20L2 RRS1 CEBPB BEX1 IER2 CCN1 HILPDA RREB1 ARID5B KBTBD2 RLF POU4F1 DSP PIK3R1 PTX3
PPIF TGFBR3 GABRP GADD45B DDIT3 GADD45A HMOX1 GSPT2 FOXG1 ID2 SOX9 EGR2 ARL4C HERPUD1 IFRD1 DNAJB1 NKX3-1 KRT17 HLA-DQB1 ATF3 ZFP36L2 FOXC1 SERTAD2 RBM15 TFAP2A
CXCL14 MCL1 ETS2 NGDN DUSP6 SOX4 DDIT4 FOSL1 CDC25A MIR22HG TIMM22 BHLHE40 TBX3 TSC22D2 MYLIP KEAP1 FOXO1 MAT2A TENT5A DUSP5 CBR3 KLF4 FZD7 SIK1 SLC30A1
PHLDA1 SPHK1 KLHL21 DLX2 HES1 RHOB NFKBIA KLF6 EGR3 GDF15 RPP38 RND3 BTG1 BAMBI KAZN SLC20A1 CDKN1B ADO SCGB1D2 KLF10 SLC2A1 GATA2 MARCKSL1 NRN1 CCNB1
BCL10 TOX3 LDLR DAXX HOXA1 E2F3 KAT6A FASTKD5 WEE1 ADM JMJD6 NFIL3 ZFAND5 ANKRD12 KRT6B HOXA5 SPRY2 PROM1 TFAP2C JUNB XBP1 SACS VEGFA SGK1 JAG1
AURKA DKK1 SCGB2A1 KDM3A TOB2 CCNL1 NXT1 MYBL1 SLC38A2 SNRPE ID1 JUN IER3 CCNF TIPARP DEPP1 RNF128 CDCA4 INSIG1 MAFF HIC2 NUP62 BAG5
